Organism: Homo sapiens
Source: Harmonizome dataset DeepCoverMOA Drug Mechanisms of Action
Set type: drug perturbation
Association: gene-small molecule associations by differential expression of gene following small molecule perturbation
Measurement: protein expression by mass spectrometry

High expression (100):
- POF1B (POF1B actin binding protein)
- INPP5J (inositol polyphosphate-5-phosphatase J)
- CDKN1A (cyclin dependent kinase inhibitor 1A)
- OPTN (optineurin)
- DHRS2 (dehydrogenase/reductase 2)
- TP53 (tumor protein p53)
- CBFA2T2 (CBFA2/RUNX1 partner transcriptional co-repressor 2)
- FOSB (FosB proto-oncogene, AP-1 transcription factor subunit)
- PHLDA3 (pleckstrin homology like domain family A member 3)
- H1-6 (H1.6 linker histone, cluster member)
- CMPK2 (cytidine/uridine monophosphate kinase 2)
- VIM (vimentin)
- ORC1 (origin recognition complex subunit 1)
- KANK3 (KN motif and ankyrin repeat domains 3)
- F5 (coagulation factor V)
- TP53I3 (tumor protein p53 inducible protein 3)
- FTL (ferritin light chain)
- IGFBP6 (insulin like growth factor binding protein 6)
- CCDC158 (coiled-coil domain containing 158)
- NR4A1 (nuclear receptor subfamily 4 group A member 1)
- MDM2 (MDM2 proto-oncogene)
- DDB2 (damage specific DNA binding protein 2)
- TNFRSF10B (TNF receptor superfamily member 10b)
- EPN3 (epsin 3)
- FGFBP1 (fibroblast growth factor binding protein 1)
- C1QTNF3 (C1q and TNF related 3)
- RNF146 (ring finger protein 146)
- HBA1 (hemoglobin subunit alpha 1)
- SYTL1 (synaptotagmin like 1)
- BPGM (bisphosphoglycerate mutase)
- TDG (thymine DNA glycosylase)
- SULF2 (sulfatase 2)
- ALK (ALK receptor tyrosine kinase)
- NIPSNAP3A (nipsnap homolog 3A)
- PREX1 (phosphatidylinositol-3,4,5-trisphosphate dependent Rac exchange factor 1)
- PPP2CA (protein phosphatase 2 catalytic subunit alpha)
- MYL3 (myosin light chain 3)
- FDXR (ferredoxin reductase)
- S100A5 (S100 calcium binding protein A5)
- SGSH (N-sulfoglucosamine sulfohydrolase)
- C4BPA (complement component 4 binding protein alpha)
- SERPINE1 (serpin family E member 1)
- FAS (Fas cell surface death receptor)
- TAF11 (TATA-box binding protein associated factor 11)
- SERPINB5 (serpin family B member 5)
- NTAN1 (N-terminal asparagine amidase)
- OMA1 (OMA1 zinc metallopeptidase)
- PRG4 (proteoglycan 4)
- ANKRD2 (ankyrin repeat domain 2)
- LTBP3 (latent transforming growth factor beta binding protein 3)
- CCN3 (cellular communication network factor 3)
- MYH7 (myosin heavy chain 7)
- H1-0 (H1.0 linker histone)
- MID2 (midline 2)
- PSMC1 (proteasome 26S subunit, ATPase 1)
- GLRX (glutaredoxin)
- QSOX1 (quiescin sulfhydryl oxidase 1)
- PIGH (phosphatidylinositol glycan anchor biosynthesis class H)
- RPL26 (ribosomal protein L26)
- VTN (vitronectin)
- TYMP (thymidine phosphorylase)
- DBI (diazepam binding inhibitor, acyl-CoA binding protein)
- LRP1 (LDL receptor related protein 1)
- SYN1 (synapsin I)
- IQCB1 (IQ motif containing B1)
- S100A2 (S100 calcium binding protein A2)
- GM2A (ganglioside GM2 activator)
- TSPYL2 (TSPY like 2)
- ATF3 (activating transcription factor 3)
- S100A14 (S100 calcium binding protein A14)
- LGALS3 (galectin 3)
- LGALSL (galectin like)
- CLTA (clathrin light chain A)
- CORO2B (coronin 2B)
- SERAC1 (serine active site containing 1)
- YDJC (YdjC chitooligosaccharide deacetylase homolog)
- ATP2A1 (ATPase sarcoplasmic/endoplasmic reticulum Ca2+ transporting 1)
- NUDT18 (nudix hydrolase 18)
- ARID5B (AT-rich interaction domain 5B)
- CCDC66 (coiled-coil domain containing 66)
- IFI30 (IFI30 lysosomal thiol reductase)
- IRF3 (interferon regulatory factor 3)
- TMEM248 (transmembrane protein 248)
- XIRP1 (xin actin binding repeat containing 1)
- DUSP14 (dual specificity phosphatase 14)
- SAXO6 (stabilizer of axonemal microtubules 6)
- DXO (decapping exoribonuclease)
- SLC17A5 (solute carrier family 17 member 5)
- PPM1D (protein phosphatase, Mg2+/Mn2+ dependent 1D)
- CES3 (carboxylesterase 3)
- CCS (copper chaperone for superoxide dismutase)
- FBXL20 (F-box and leucine rich repeat protein 20)
- ADIRF (adipogenesis regulatory factor)
- APOE (apolipoprotein E)
- RAB40C (RAB40C, member RAS oncogene family)
- CSNK1G2 (casein kinase 1 gamma 2)
- IGFBP2 (insulin like growth factor binding protein 2)
- ADAMTS7 (ADAM metallopeptidase with thrombospondin type 1 motif 7)
- KSR2 (kinase suppressor of ras 2)
- AKT1S1 (AKT1 substrate 1)

Low expression (99):
- RRM2 (ribonucleotide reductase regulatory subunit M2)
- E2F2 (E2F transcription factor 2)
- CCNE2 (cyclin E2)
- PCLAF (PCNA clamp associated factor)
- EXO1 (exonuclease 1)
- ZIC5 (Zic family zinc finger 5)
- CCNA1 (cyclin A1)
- ASF1B (anti-silencing function 1B histone chaperone)
- FCHO1 (FCH and mu domain containing endocytic adaptor 1)
- GJC1 (gap junction protein gamma 1)
- ATAD2 (ATPase family AAA domain containing 2)
- CCNF (cyclin F)
- CLSPN (claspin)
- B4GALNT1 (beta-1,4-N-acetyl-galactosaminyltransferase 1)
- FGD6 (FYVE, RhoGEF and PH domain containing 6)
- FBXO5 (F-box protein 5)
- CCNA2 (cyclin A2)
- LZTS1 (leucine zipper tumor suppressor 1)
- ATAD2B (ATPase family AAA domain containing 2B)
- TP73 (tumor protein p73)
- PIGX (phosphatidylinositol glycan anchor biosynthesis class X)
- RMI2 (RecQ mediated genome instability 2)
- MYBL2 (MYB proto-oncogene like 2)
- E2F7 (E2F transcription factor 7)
- OSGIN2 (oxidative stress induced growth inhibitor family member 2)
- RNF115 (ring finger protein 115)
- RABEP2 (rabaptin, RAB GTPase binding effector protein 2)
- ZBTB43 (zinc finger and BTB domain containing 43)
- MCRIP2 (MAPK regulated corepressor interacting protein 2)
- OBSL1 (obscurin like cytoskeletal adaptor 1)
- RADX (RPA1 related single stranded DNA binding protein, X-linked)
- MELK (maternal embryonic leucine zipper kinase)
- CBX2 (chromobox 2)
- LRR1 (leucine rich repeat protein 1)
- TATDN2 (TatD DNase domain containing 2)
- KATNBL1 (katanin regulatory subunit B1 like 1)
- ZNF407 (zinc finger protein 407)
- PRSS8 (serine protease 8)
- E2F8 (E2F transcription factor 8)
- E2F1 (E2F transcription factor 1)
- SKP2 (S-phase kinase associated protein 2)
- NEIL3 (nei like DNA glycosylase 3)
- CDCA5 (cell division cycle associated 5)
- CCDC150 (coiled-coil domain containing 150)
- DNAJC24 (DnaJ heat shock protein family (Hsp40) member C24)
- RAD51AP1 (RAD51 associated protein 1)
- ANKLE1 (ankyrin repeat and LEM domain containing 1)
- DNA2 (DNA replication helicase/nuclease 2)
- GMNN (geminin DNA replication inhibitor)
- ESCO2 (establishment of sister chromatid cohesion N-acetyltransferase 2)
- ZFP62 (ZFP62 zinc finger protein)
- NRBP2 (nuclear receptor binding protein 2)
- CDC25B (cell division cycle 25B)
- NMU (neuromedin U)
- DIAPH3 (diaphanous related formin 3)
- PHF13 (PHD finger protein 13)
- NIBAN1 (niban apoptosis regulator 1)
- CILK1 (ciliogenesis associated kinase 1)
- ZFP36L1 (ZFP36 like 1 zinc finger CCCH-type)
- RASSF8 (Ras association domain family member 8)
- WDR76 (WD repeat domain 76)
- RAD54B (RAD54 homolog B)
- DUSP5 (dual specificity phosphatase 5)
- TIPE1 (TNF alpha induced protein 8 like 1)
- CHRNA5 (cholinergic receptor nicotinic alpha 5 subunit)
- HELLS (helicase, lymphoid specific)
- RGPD8 (RANBP2 like and GRIP domain containing 8)
- PLK4 (polo like kinase 4)
- KIF22 (kinesin family member 22)
- RNF111 (ring finger protein 111)
- LRP12 (LDL receptor related protein 12)
- USP37 (ubiquitin specific peptidase 37)
- CDIN1 (CDAN1 interacting nuclease 1)
- ANKRD20A4P (ankyrin repeat domain 20 family member A4, pseudogene)
- USB1 (U6 snRNA biogenesis phosphodiesterase 1)
- RAD51 (RAD51 recombinase)
- SNX8 (sorting nexin 8)
- GPT2 (glutamic--pyruvic transaminase 2)
- ALKBH5 (alkB homolog 5, RNA demethylase)
- C19orf25 (chromosome 19 open reading frame 25)
- SLC4A11 (solute carrier family 4 member 11)
- DONSON (DNA replication fork stabilization factor DONSON)
- KLF16 (KLF transcription factor 16)
- FOXM1 (forkhead box M1)
- NECTIN1 (nectin cell adhesion molecule 1)
- RNF166 (ring finger protein 166)
- ALMS1 (ALMS1 centrosome and basal body associated protein)
- TCEANC2 (transcription elongation factor A N-terminal and central domain containing 2)
- FANCM (FA complementation group M)
- SKA1 (spindle and kinetochore associated complex subunit 1)
- SKA3 (spindle and kinetochore associated complex subunit 3)
- RGPD5 (RANBP2 like and GRIP domain containing 5)
- PRELID1 (PRELI domain containing 1)
- CA3 (carbonic anhydrase 3)
- KIF15 (kinesin family member 15)
- MKI67 (marker of proliferation Ki-67)
- FAM133B (family with sequence similarity 133 member B)
- CENPU (centromere protein U)
- CCNE1 (cyclin E1)

Gene set: MK-1775
Link: https://pubchem.ncbi.nlm.nih.gov/compound/24856436
